Organism: Homo sapiens
Source: Enrichr library LINCS L1000 Chem Pert Consensus Sigs
Set type: genes differentially expressed after treatment with a drug or compound
Resource: https://maayanlab.cloud/sigcom-lincs/#/Download

Up-regulated or higher (248):
A2M, ABAT, ABCA8, ABCB1, ABHD14A, ADAMTS1, ADGRA3, ADGRB3, ADGRL3, ADH1B, AGT, AKAP12, ALDH1A1, ALDH9A1, AMACR, ANG, APLP1, APOC2, APOD, AQP4, ARHGDIB, ATP6V0E2, BAALC, BANF1, BCHE,
BECN1, C1R, C1RL, C1S, C3, CAMK2N1, CASC3, CCND2, CD163, CD34, CD44, CD59, CD9, CDC20, CENPU, CFI, CHI3L2, CHN2, CHRDL1, CKB, CLDN7, CLIC4, CNR1, COA3, COG2,
COMT, CPM, CPQ, CRTAM, CRYAB, CRYL1, CRYM, CSRP1, CTNNA2, CTSO, DAAM2, DCK, DDX3Y, DIO1, DLG5, DRC9, DTNA, DUT, DYNC1I1, EFHC2, EFNA1, EFNB2, EIF1AY, ELOVL5, ELP5,
EMP1, ENO2, ENPP4, ESR1, EYA2, FAIM2, FGF1, FHL1, FMOD, FUCA1, FUT9, FXYD3, GALNT1, GATA3, GFAP, GLUL, GPM6B, GPX3, GRB7, GRIA2, GSTT1, GTF2H4, HDAC9, HLA-DQA1, HMGN5,
HOMER3, HSPB8, ICAM1, IFITM3, IGFBP2, IGFBP5, IKBKE, IL17RB, IL6R, IRF6, KBTBD11, KCND3, KCNN2, KDM5D, KLRC3, KRAS, KRT13, KRT15, KRT19, KRT5, LAGE3, LAMP2, LGMN, LGR5, LTF,
LYVE1, MAGI2, MAOA, MAOB, MAPK13, MCAM, MCOLN1, MCTP1, MERTK, METRN, MGAT4A, MGP, MGST3, MLF1, MMP10, MREG, MS4A4A, MT1E, MT1F, MT1G, MT1H, MT1M, MT1X, MT3, MYB,
MYO5C, NAT1, NAT2, NCAM1, NDFIP1, NDP, NDRG2, NDRG4, NLGN1, NME5, NPRL2, NTRK2, NUCKS1, NUPR1, OGFOD3, PAQR3, PARP2, PBXIP1, PCK1, PCP4, PDLIM3, PDZK1, PECR, PIK3R1, PLA2G15,
PLEKHA5, PLOD2, PLTP, PMVK, PRUNE2, PSMB3, PSMD3, PTGDR, PTN, PTPRD, PTPRN2, PYROXD1, QDPR, RAMP1, RARRES1, RETREG1, RHOB, RHOC, RNASE1, RP2, RPS4Y1, RTN1, S100A14, SAMD4A, SCG2,
SCGB2A2, SCN3A, SCPEP1, SCRG1, SDC2, SDF4, SEC14L2, SELENOP, SELENOW, SERPINA3, SFN, SLC26A2, SLC4A4, SLCO2B1, SMPDL3A, SNAP25, SNX10, SORBS1, SORBS2, SPAG6, SPARCL1, SPINK2, SPOCK1, ST18, STAT3,
STK39, SUB1, SYBU, TCEAL9, TFF1, TFF3, TFPI2, TLR4, TMEM100, TMEM231, TMEM254, TNC, TOX, TPST1, TRPS1, TSPAN7, UAP1, UGT2A3, VCAM1, VLDLR, VSIG4, ZBTB20, ZIC1

Down-regulated or lower (244):
FLRT3, MKNK2, PBX3, FBXO21, IGF1R, ADA2, RPS27L, BHMT, MOB1A, ACTA2, IFI44L, NMI, MDFIC, PRKCA, TMEM63A, THOC2, ATP2A3, CHAC1, LSM5, ATP11B, FSCN1, INHBB, LRRC15, MAFG, ELF5,
OAS3, ARG1, DCLRE1C, STX1A, CEACAM6, LGALS4, FABP4, FGG, ITGA6, RFTN1, LXN, CCR7, HMBOX1, COL5A2, F2RL1, AKR1C2, ZNF217, KLK11, JCAD, COL10A1, SQLE, RHOG, NOTCH3, S100A12, ARL4A,
NFATC3, RPS17, PCF11, TAX1BP1, HK2, TCN1, COLEC11, IKZF1, ASAP1, ARFGEF1, PDE8A, LYZ, LARP1, CDSN, PPP1R10, TSPYL5, ABCC3, AFTPH, CEACAM1, ALCAM, PPBP, DAPK1, VASH1, SKAP2, GULP1,
ZBTB11, BPI, SVIL, FBXW7, IL7R, PRG2, RPL36, THBD, MED13, RGS10, ACAA2, STXBP2, PELI1, GAB2, EIF3M, TXNRD1, KLF5, DEFA4, BAX, CLC, SOS1, NQO1, SH3GLB1, RBM26, GPX2,
CTSZ, DENND5A, HOMER1, CREB3L2, DNAJB6, TPR, NLRP2, ANXA3, AKR1C1, VWF, ATF4, ZMYND8, TNFRSF21, KCTD12, FCER1A, SLC7A1, GOLGA8A, KCNN4, GCH1, OPN3, RAB21, CDC25B, S100P, STAP1, SMAP1,
CD36, CRK, FUBP1, OSBPL2, EPHA3, GTF3A, ARHGAP25, KIF14, CHD9, THY1, TENT5A, SLC12A7, SLC30A1, C5, CYP1B1, TFAP2C, LBH, TXN, RPA3, LGALS3BP, ZNF586, LAMP3, KPNB1, PCBP1, SORL1,
TYMP, RETN, AUTS2, UCP2, FGA, TSPAN8, DDX21, OGT, GAS1, HPGD, HAL, HECA, ADGRL2, POLG2, ID1, USP9X, KCNJ15, LAMP5, IVNS1ABP, TUBA4A, COL5A1, AOPEP, SPINK1, MDN1, G0S2,
FNBP4, CD55, MPO, PPOX, TGFB1, PAN2, VPS28, EIF5, RGCC, AKR1C3, PLBD1, NRP1, TLK2, MID1, ANXA1, FST, RRS1, INSR, TNFAIP6, TRIM16, KDM6A, SIRPA, ZBTB35, PRTN3, MX2,
SERPINB9, VIM, DUOX2, EEIG1, MAN2B1, AIMP2, VCL, HELLS, ZC3HAV1, DOCK9, SLC38A1, PRRC2C, PLXNC1, RPP38, PF4, CEMIP, AHNAK2, SENP6, RHBDF1, HBD, INAVA, CCNG1, IFI44, AKR1B10, RAB11FIP1,
ATRX, NCOA3, HMOX1, TPM2, AQP3, IDE, MMP2, YWHAB, CEACAM5, TIMM9, FDX1, SLC7A11, KYNU, CSF2RB, GSTA1, TESC, TMEM204, ALDOB, NQO2

Gene set: SA-441350
